Organism: Homo sapiens
Source: Harmonizome dataset NIBR DRUG-seq U2OS MoA Box Gene Expression Profiles
Set type: drug perturbation
Association: gene-drug perturbation associations by differential expression of gene following drug perturbation
Measurement: gene expression by RNA-seq

Increased expression (5):
- MYL2 (myosin light chain 2)
- ELOB (elongin B)
- TRMT112 (tRNA methyltransferase activator subunit 11-2)
- KRT18 (keratin 18)
- LGALS1 (galectin 1)

Decreased expression (10):
POLR2L CDC25C CCDC167 SETD2 VPS28 TIGD5 CCND2 DVL2 INPP5K ARSA

Set: AB-92-GP61_0.1uM
Dose=0.1uM, JTE-607 free base (Novartis, 9938545)
Link: https://pubchem.ncbi.nlm.nih.gov/compound/9938545
